18β-Glycyrrhetinic acid_NCI-H460
Homo sapiens, Harmonizome dataset Tahoe Therapeutics Tahoe 100M Perturbation Atlas

18β-Glycyrrhetinic acid perturbation in NCI-H460 cell line (Tahoe Therapeutics)

Set type: drug perturbation
Association: gene-drug perturbation associations by differential expression of gene following drug perturbation
Measurement: gene expression by RNA-seq

Increased expression (100):
- PDE4D (phosphodiesterase 4D)
- VIM (vimentin)
- HSP90AA1 (heat shock protein 90 alpha family class A member 1)
- RPS6 (ribosomal protein S6)
- PSD3 (pleckstrin and Sec7 domain containing 3)
- GAPDH (glyceraldehyde-3-phosphate dehydrogenase)
- RPS12 (ribosomal protein S12)
- CDH11 (cadherin 11)
- COL5A2 (collagen type V alpha 2 chain)
- RPL37A (ribosomal protein L37a)
- MT2A (metallothionein 2A)
- HSPD1 (heat shock protein family D (Hsp60) member 1)
- RPL31 (ribosomal protein L31)
- RPS3 (ribosomal protein S3)
- RPL23 (ribosomal protein L23)
- RPS8 (ribosomal protein S8)
- FN1 (fibronectin 1)
- PITPNC1 (phosphatidylinositol transfer protein cytoplasmic 1)
- DPP10 (dipeptidyl peptidase like 10)
- CYP1B1 (cytochrome P450 family 1 subfamily B member 1)
- MAML3 (mastermind like transcriptional coactivator 3)
- RPLP1 (ribosomal protein lateral stalk subunit P1)
- RPL12 (ribosomal protein L12)
- MFF (mitochondrial fission factor)
- PLCB1 (phospholipase C beta 1)
- PRKN (parkin RBR E3 ubiquitin protein ligase)
- RPL26 (ribosomal protein L26)
- EFNA5 (ephrin A5)
- GDA (guanine deaminase)
- IMMP2L (inner mitochondrial membrane peptidase subunit 2)
- RPS19 (ribosomal protein S19)
- EIF1 (eukaryotic translation initiation factor 1)
- TMSB10 (thymosin beta 10)
- RAB3B (RAB3B, member RAS oncogene family)
- RPS17 (ribosomal protein S17)
- RPL36A (ribosomal protein L36a)
- SERPINE2 (serpin family E member 2)
- SLC7A11 (solute carrier family 7 member 11)
- CD55 (CD55 molecule (Cromer blood group))
- RPL9 (ribosomal protein L9)
- RPL36 (ribosomal protein L36)
- RPL19 (ribosomal protein L19)
- RPS27 (ribosomal protein S27)
- B2M (beta-2-microglobulin)
- HLA-A (major histocompatibility complex, class I, A)
- RPL37 (ribosomal protein L37)
- DOCK5 (dedicator of cytokinesis 5)
- CD109 (CD109 molecule)
- RPS14 (ribosomal protein S14)
- RPL7A (ribosomal protein L7a)
- FTL (ferritin light chain)
- CALM1 (calmodulin 1)
- SLC39A8 (solute carrier family 39 member 8)
- RPS25 (ribosomal protein S25)
- PTMA (prothymosin alpha)
- SOX4 (SRY-box transcription factor 4)
- RPLP0 (ribosomal protein lateral stalk subunit P0)
- CTSC (cathepsin C)
- RACK1 (receptor for activated C kinase 1)
- TOP2A (DNA topoisomerase II alpha)
- TFPI2 (tissue factor pathway inhibitor 2)
- NEK7 (NIMA related kinase 7)
- RPL35A (ribosomal protein L35a)
- RPL11 (ribosomal protein L11)
- SRGAP1 (SLIT-ROBO Rho GTPase activating protein 1)
- PABPC1 (poly(A) binding protein cytoplasmic 1)
- PDLIM5 (PDZ and LIM domain 5)
- PYGL (glycogen phosphorylase L)
- EEF2 (eukaryotic translation elongation factor 2)
- KIAA0825 (KIAA0825)
- RPS23 (ribosomal protein S23)
- RPS29 (ribosomal protein S29)
- ENO1 (enolase 1)
- RPS27A (ribosomal protein S27a)
- TGFBI (transforming growth factor beta induced)
- ANTXR1 (ANTXR cell adhesion molecule 1)
- BCAS3 (BCAS3 microtubule associated cell migration factor)
- SLC25A5 (solute carrier family 25 member 5)
- RPLP2 (ribosomal protein lateral stalk subunit P2)
- RPL17-C18orf32 (RPL17-C18orf32 readthrough)
- COL8A1 (collagen type VIII alpha 1 chain)
- GRAMD1B (GRAM domain containing 1B)
- TPT1 (tumor protein, translationally-controlled 1)
- PCBP2 (poly(rC) binding protein 2)
- GPRC5A (G protein-coupled receptor class C group 5 member A)
- CDK6 (cyclin dependent kinase 6)
- RPL30 (ribosomal protein L30)
- RTN1 (reticulon 1)
- PRKAA2 (protein kinase AMP-activated catalytic subunit alpha 2)
- RGS2 (regulator of G protein signaling 2)
- MSN (moesin)
- POTEF (POTE ankyrin domain family member F)
- RPS13 (ribosomal protein S13)
- P3H2 (prolyl 3-hydroxylase 2)
- GPRIN3 (GPRIN family member 3)
- IGFBP3 (insulin like growth factor binding protein 3)
- ADAMTS6 (ADAM metallopeptidase with thrombospondin type 1 motif 6)
- LDHA (lactate dehydrogenase A)
- ADGRD1 (adhesion G protein-coupled receptor D1)
- NALF1 (NALCN channel auxiliary factor 1)

Decreased expression (100):
HSPA5 HSP90B1 SPAG9 CANX GBE1 ZC3HAV1 ERO1A TRIO ABL2 NBEAL1 SCD HERC4 MDM2 ESYT2 SOD2 CTBP2 BIRC6 KDM3A GFPT1 COPA KMT2C MON2 ARHGEF10 SEC31A LIMCH1
UBAP2L OGA FNIP1 FNDC3B ASCC3 FAM13A MORF4L2 CAMTA1 DNER CNOT2 HELZ MGAT5 NBAS SUCO AKT3 TRA2A RBM39 RABGEF1 PDIA4 RBPJ AFF4 FNDC3A USP34 BZW1 CXCL8
HBP1 HSPA9 TENT5A GRB10 AGTPBP1 AP3B1 TMEM135 GOLGA4 NUP58 RPS6KA3 RICTOR IARS1 BTAF1 RRBP1 TRPM7 SEC24D ARF1 KDM6A SEC24A ACVR1 MYOF RIGI IFIH1 ZNF638 RAB1A
ELL2 WDR45B USP36 LAMA1 LRPPRC NDRG1 HM13 ERO1B NFAT5 CRIM1 DYRK1A UBR5 USP3 FMNL2 TFG SQSTM1 REV3L USP9X KMT2E DENND1A INTS6 IFIT3 UBA6 UBC USP37
